Fgf21 KO mouse GSE58062 sample 2887
Mus musculus, Enrichr library Gene Perturbations from GEO

Study: GSE58062
Set type: genes differentially expressed after knockdown, knockout, mutation or overexpression of the named gene
Resource: http://www.ncbi.nlm.nih.gov/geo/

Up-regulated or higher (455):
2010003K11Rik, 4833417J20Rik, Aard, Aatk, Abcc4, Abcg1, Abhd3, Acer2, Acox2, Acss1, Adamts2, Adgre1, Adrb2, AI467606, AI607873, Aif1, Akna, Akr1c12, Aldh1a7, Alox5ap, Anxa5, Aoah, Apcs, Apoa4, Apol10b,
Apol11b, Arf3, Arhgap22, Arhgap9, Arl11, Arl6, Asb2, Asns, Atp10d, Batf2, Bcl2a1b, Bcl2a1d, Bmal1, Bmper, Btk, C1qa, C1qb, C1qc, Ca11, Calhm6, Card11, Casp1, Cav1, Cavin2, Ccdc91,
Ccl21a, CCL21C, Ccl3, Ccl4, Ccl5, Ccl8, Cd274, Cd300ld, Cd37, Cd3d, Cd3e, Cd3g, Cd52, Cd53, Cd6, Cd72, Cd74, Cd83, Cd86, Cdh5, Cdkn1a, Cds1, Ces2e, Cfd, Cfp,
Chi3l1, Chpt1, Cidea, Cidec, Ciita, Cish, Ckb, Cldn2, Clec11a, Clec4a1, Clec4f, Clec4n, Clec7a, Clstn3, Cmpk2, Col14a1, Col4a1, Col4a2, Colec10, Colec11, Coro1a, Cotl1, Cpxm1, Csad, Csf2ra,
Csrp1, Cst3, Ctla2b, Ctla4, Ctss, Cttnbp2nl, Cx3cr1, Cxcl10, Cxcl13, Cxcl16, Cxcl9, Cxcr3, Cxcr4, Cyb561, Cyba, Cyp17a1, Cyp1b1, Cyp2a4, Cyp4a12a, Cyp4a12b, Cyria, Cytip, Dct, Ddt, Degs1l,
Dera, Dpt, Dram1, Dusp1, Ear10, Ear3, Ear4, Egr1, Ehhadh, Eif2s3x, Elovl3, Emcn, Emp1, Emp3, Erp27, Esam, Esm1, Evl, F830005D05Rik, Fam111a, Fam78a, Fblim1, Fcer1g, Fcgr1, Fcgr3,
Fcgr4, Fcna, Fgd2, Fgl2, Fhit, Fignl1, Fitm1, Folr2, Fos, Foxq1, Fpr2, Fstl1, Fyb1, G0s2, Gabrb3, Gbp2b, Gbp3, Gdf15, Gdf2, Ggta1, Gimap7, Gltp, Gm4832, Gm4956, Gnat1,
Gng10, Gngt2, Gpc1, Gpr171, Gpr18, Gprc5b, Gpx8, Gsta1, Gsta2, H1f2, H2-Aa, H2-Ab1, H2-DMa, H2-DMb1, H2-Eb1, H2-M2, H2-M3, H2ac12, H2bc12, H2bc14, H2bc15, H2bc7, H2bc9, H3c1, H3f5,
H4c16, Havcr2, Hes1, Hey1, Hhipl2, Hk3, Hlcs, Hmox1, Hoxa5, Hvcn1, Id2, Ifi27l2a, Ifi30, Ifi47, Ifit2, Ifit3, Igtp, Il10, Il10ra, Il4i1, Inpp5d, Insig2, Insl6, Irak3, Irf7,
Irf8, Irgm2, Itgb7, Jdp2, Jun, Kcnab2, Kcnk13, Klf2, Klk1, Klra17, Klrd1, Krcc1, Lamb3, Laptm5, Lbh, Lck, Lcn2, Ldha, Lgals1, Lgals3, Lgals3bp, Lgals9, Lgmn, LHFP, Lilrb4b,
LOC100041504, Lrat, Lrp11, Lrrc14b, Lst1, Lum, Ly6a, Ly6c1, Ly6e, Ly86, Lyve1, Lyz2, Map4k1, Marco, Mcm2, Mcm5, Mcts1, Mfap4, Mgp, Mmd2, Mmp12, Mmrn2, Moxd1, Mrc1, Ms4a6d,
Mtcl2, Mtnr1a, Myo1f, Myo1g, Napsa, Nbdy, Ncf4, Nckap1l, Necab1, Nedd9, Nfkbib, Nfkbid, Nosip, Ear2, Nrarp, Nupr1, Oas2, Oasl2, Olig1, Omd, Id3, Orm2, Osbpl3, Oxct1, P2ry13,
P2ry14, P2ry6, Paqr7, Parp8, Parvg, Pcolce, Pde1b, Pde6h, Pdk4, Pes1, Phf11a, Phlda1, Pik3cg, Pilrb1, Pip4k2a, Pira4, Pla2g7, Plac8, Plcg2, Pld4, Plek, Plekha2, Plekhb2, Plin2, Plin4,
Plvap, Pnliprp1, Ppp1r14a, Ppp1r18, Ppp1r9b, Ppt1, Prdx3, Prr33, Pstpip1, Ptpn18, Qtman, Rab31, Rab7b, Rab8b, Rbp1, Reep5, Rgs1, Rgs10, Rgs5, Rn18s, Rnase6, Rnf130, Snurf, Rps3a1, Rps4x,
Rsad2, Rybp, S100a10, S100a11, S100a8, S100a9, Saa1, Saa3, Sack1f, Sash3, Scara5, Scimp, Sell, Selplg, Septin11, Serpina12, Serpina3f, Serpina3g, Serpina7, Spic, Sh2d2a, Siglec1, Slamf9, Slc15a3, Slc17a8,
Slc1a3, Slc25a30, Slc2a6, Slc44a3, Slc45a3, Slfn1, Snx10, Snx7, Soat1, Sod3, Sox18, Sparc, Spink1, Stk17b, Stx7, Sub1, Sumo2, Suox, Synm, Tap1, Tceal8, Me1, Tcf21, Tead2, Tff3,
Tgfb1, Tgfbi, Tgtp1, Thbd, Thbs2, Themis2, Timd4, Timp1, Timp2, Tlr13, Tlr2, Tlr7, Tm6sf1, Tmem181c-ps, Tmem184c, Tmem45b, Tmem64, Tmem86a, Tmem98, Tmod3, Tmprss7, Tnfaip3, Tnfaip8, Tnfrsf11a, Tnfrsf11b,
Tnfrsf21, Tomm70a, Tor4a, Lcp1, Traf1, Treh, Trem2, Trim30a, Trpv2, Tspan7, Tspo, Tyrobp, Ubd, Uevld, Ugt2b34, Umad1, Unc5b, Vav1, Vps35, Vsig4, Vsir, Was, Wfdc15b, Wfdc17, Whamm,
Wipf1, Xlr4a, Zfp30, Zfp473, Zfp810

Down-regulated or lower (145):
- 0610005C13Rik (RIKEN cDNA 0610005C13 gene)
- 1110035H17Rik (RIKEN cDNA 1110035H17 gene)
- 2810459M11Rik (RIKEN cDNA 2810459M11 gene)
- 2900079J23Rik (RIKEN cDNA 2900079J23 gene)
- 4933411D12Rik (RIKEN cDNA 4933411D12 gene)
- 6820431F20Rik (RIKEN cDNA 6820431F20 gene)
- 9130230L23Rik (RIKEN cDNA 9130230L23 gene)
- A930004J17Rik (RIKEN cDNA A930004J17 gene)
- Acvr2b (activin receptor IIB)
- Adamts7 (ADAM metallopeptidase with thrombospondin type 1 motif 7)
- Adrb3 (adrenergic receptor, beta 3)
- Albfm1 (albumin superfamily member 1)
- Aprt (adenine phosphoribosyl transferase)
- Arhgap32 (Rho GTPase activating protein 32)
- Arl5b (ADP-ribosylation factor-like 5B)
- Arrdc2 (arrestin domain containing 2)
- Atg9a (autophagy related 9A)
- Atl3 (atlastin GTPase 3)
- Avil (advillin)
- Axin2 (axin 2)
- B230205O20RIK
- BC048546
- Bcl6 (B cell leukemia/lymphoma 6)
- Bik (BCL2-interacting killer)
- Brd1 (bromodomain containing 1)
- Ccdc141 (coiled-coil domain containing 141)
- Cenatac (centrosomal AT-AC splicing factor)
- Cep131 (centrosomal protein 131)
- Cep152 (centrosomal protein 152)
- Cphx1 (cytoplasmic polyadenylated homeobox 1)
- Crybg2 (crystallin beta-gamma domain containing 2)
- Cyp2b10 (cytochrome P450, family 2, subfamily b, polypeptide 10)
- Cyp2b13 (cytochrome P450, family 2, subfamily b, polypeptide 13)
- Cyp2b23 (cytochrome P450, family 2, subfamily b, polypeptide 23)
- Cyp2b9 (cytochrome P450, family 2, subfamily b, polypeptide 9)
- Cyp2c54 (cytochrome P450, family 2, subfamily c, polypeptide 54)
- Cyp2d12 (cytochrome P450, family 2, subfamily d, polypeptide 12)
- Dclk3 (doublecortin-like kinase 3)
- Dhdh (dihydrodiol dehydrogenase)
- Dnajc7 (DnaJ heat shock protein family (Hsp40) member C7)
- Dnd1 (DND microRNA-mediated repression inhibitor 1)
- E330009E22RIK
- E330011M16Rik (RIKEN cDNA E330011M16 gene)
- Ehmt1 (euchromatic histone methyltransferase 1)
- Enho (energy homeostasis associated)
- Eno3 (enolase 3, beta muscle)
- Erdr1x (erythroid differentiation regulator 1 x)
- Etnk2 (ethanolamine kinase 2)
- F7 (coagulation factor VII)
- Fam193b (family with sequence similarity 193, member B)
- Fbxo21 (F-box protein 21)
- Fmo3 (flavin containing monooxygenase 3)
- Fxyd1 (FXYD domain-containing ion transport regulator 1)
- Gas2 (growth arrest specific 2)
- Gba2 (glucosidase beta 2)
- Gm10404 (predicted gene 10404)
- Gm12758 (predicted gene 12758)
- Gna14 (guanine nucleotide binding protein, alpha 14)
- Gnl3 (guanine nucleotide binding protein nucleolar 3)
- Gstt2 (glutathione S-transferase, theta 2)
- H2aj (H2J.A histone)
- Haus5 (HAUS augmin-like complex, subunit 5)
- Homer2 (homer scaffolding protein 2)
- Hps5 (HPS5, biogenesis of lysosomal organelles complex 2 subunit 2)
- Hsd17b6 (hydroxysteroid (17-beta) dehydrogenase 6)
- Hsf4 (heat shock transcription factor 4)
- Hspb6 (heat shock protein family B (small) member 6)
- Ifitm5 (interferon induced transmembrane protein 5)
- Ino80d (INO80 complex subunit D)
- Irs2 (insulin receptor substrate 2)
- Josd2 (Josephin domain containing 2)
- Kcnq1ot1 (KCNQ1 overlapping transcript 1)
- Klf3 (Kruppel-like transcription factor 3 (basic))
- Klk1b4 (kallikrein 1-related pepidase b4)
- Kmt5c (lysine methyltransferase 5C)
- Lgals4 (lectin, galactose binding, soluble 4)
- Lgals6 (lectin, galactose binding, soluble 6)
- Lgr5 (leucine rich repeat containing G protein coupled receptor 5)
- Lifr (LIF receptor alpha)
- Limd2 (LIM domain containing 2)
- Lmntd2 (lamin tail domain containing 2)
- Lrrc45 (leucine rich repeat containing 45)
- Lrrk1 (leucine-rich repeat kinase 1)
- Mgst1 (microsomal glutathione S-transferase 1)
- Mindy2 (MINDY lysine 48 deubiquitinase 2)
- Mtss1 (MTSS I-BAR domain containing 1)
- Mvd (mevalonate (diphospho) decarboxylase)
- Ncmap (noncompact myelin associated protein)
- Nfyb (nuclear transcription factor-Y beta)
- Nipal1 (NIPA-like domain containing 1)
- Notum (notum palmitoleoyl-protein carboxylesterase)
- Nox4 (NADPH oxidase 4)
- Npr2 (natriuretic peptide receptor 2)
- Pcbp4 (poly(rC) binding protein 4)
- Pcid2 (PCI domain containing 2)
- Pcp4l1 (Purkinje cell protein 4-like 1)
- Pcsk9 (proprotein convertase subtilisin/kexin type 9)
- Pde6c (phosphodiesterase 6C, cGMP specific, cone, alpha prime)
- Pdilt (protein disulfide isomerase-like, testis expressed)
- Per3 (period circadian clock 3)
- Plbd2 (phospholipase B domain containing 2)
- Plcd3 (phospholipase C, delta 3)
- Pprc1 (peroxisome proliferative activated receptor, gamma, coactivator-related 1)
- Prm1 (protamine 1)
- Prox1 (prospero homeobox 1)
- Psmd8 (proteasome (prosome, macropain) 26S subunit, non-ATPase, 8)
- Rabl6 (RAB, member RAS oncogene family-like 6)
- Raf1 (Raf1 proto-oncogene, serine/threonine kinase)
- Ralgapa2 (Ral GTPase activating protein, alpha subunit 2 (catalytic))
- Ramac (RNA guanine-7 methyltransferase activating subunit)
- Ranbp3l (RAN binding protein 3-like)
- Rapgef4 (Rap guanine nucleotide exchange factor (GEF) 4)
- Rec8 (REC8 meiotic recombination protein)
- Rian (RNA imprinted and accumulated in nucleus)
- Saa4 (serum amyloid A 4)
- Sergef (secretion regulating guanine nucleotide exchange factor)
- Setd1a (SET domain containing 1A)
- Shf (Src homology 2 domain containing F)
- Slc15a2 (solute carrier family 15 (H+/peptide transporter), member 2)
- Slc16a11 (solute carrier family 16 (monocarboxylic acid transporters), member 11)
- Slc22a26 (solute carrier family 22 (organic cation transporter), member 26)
- Slc22a7 (solute carrier family 22 (organic anion transporter), member 7)
- Slc26a10 (solute carrier family 26, member 10)
- Slc5a3 (solute carrier family 5 (inositol transporters), member 3)
- Snapc4 (small nuclear RNA activating complex, polypeptide 4)
- Stk38l (serine/threonine kinase 38 like)
- Strip1 (striatin interacting protein 1)
- Susd4 (sushi domain containing 4)
- Syne4 (spectrin repeat containing, nuclear envelope family member 4)
- Syt1 (synaptotagmin I)
- Tas1r2 (taste receptor, type 1, member 2)
- Tbx3 (T-box 3)
- Tef (thyrotroph embryonic factor)
- Tgm1 (transglutaminase 1, K polypeptide)
- Tm7sf3 (transmembrane 7 superfamily member 3)
- Tnnc1 (troponin C, cardiac/slow skeletal)
- Tnnt1 (troponin T1, skeletal, slow)
- Ttc23 (tetratricopeptide repeat domain 23)
- Vwce (von Willebrand factor C and EGF domains)
- Wnk4 (WNK lysine deficient protein kinase 4)
- Wwc1 (WW, C2 and coiled-coil domain containing 1)
- Zbtb20 (zinc finger and BTB domain containing 20)
- Zfhx2 (zinc finger homeobox 2)
- Zfp653 (zinc finger protein 653)
- Zfp707 (zinc finger protein 707)
